# ZCRB1

Organism: Homo sapiens
Source: CM4AI KOLF21J CRISPRi Gene Perturbation Atlas, Harmonizome

Up-regulated genes (344):
MEPE, IRX3, ANKRD37, LPXN, INPP5E, ABHD14A, ZKSCAN3, PLEKHA2, SNRPD2, KCTD5, TAP1, GALE, SLC22A10, MAOB, SPATA45, LY6S, GPHA2, GHRH, CYB5R4, CPB2, ASMT, YEATS2, TIPE1, RLIG1, PCDH15,
EMILIN2, INPP1, SLC38A3, USP24, FAM86B2, NACAD, TMEM59L, PASD1, SLC5A8, TFRC, BAALC, ZDHHC15, H1-1, TNFRSF10B, BANK1, HLA-DMA, ZBTB49, CUEDC1, DAND5, RIPOR2, DEFB109B, OOSP3, ZNF157, TECPR1, SLC5A9,
TMEM45B, RPL11, LPAR6, POPDC1, MRPL12, CFAP90, TMEM41B, DORIP1, ELMO3, GPR141, PLAC8L1, NIBAN3, TMEM229B, SOX9, SYCP3, LRMDA, BEND6, ZNF385A, FAM217A, SPON2, ADAMTSL4, FMN1, POLD3, SOX10, TMEM191C,
AGBL2, FLT3, JMY, MYT1, GABRG2, ABCC3, ARID5A, MAP2, SPATA2L, ZSWIM4, TMEM200B, CFAP184, CLDN20, HLA-DOA, CSPP1, PNMT, NCAN, RASGRF1, BTBD18, CHGA, PRB3, GON7, THEM6, HNRNPUL2, ZNF524,
TMEM248, FRZB, XPO4, FANK1, PRRT3, CCDC30, ARTN, TRPC4, FHIP2B, CHRNB2, SEMA6D, NBPF8, RPS20, OR2H2, ST8SIA5, TTC38, OSGEP, TMOD2, ZNF385C, ADH1A, DEF6, CFAP96, GABRQ, MMP3, MOSPD1,
TIGD6, PODNL1, GCC1, WDR19, WNT3, SNX21, PNLIPRP1, VWA5B1, EFCC1, PTTG1, ZNF765, H1-8, ARID5B, C2CD4B, PHEX, MYADML2, DDX47, NXPH3, C16orf78, MRPS21, CDC42EP1, SMARCB1, RFWD3, DEPDC7, PCDHB16,
BGLAP, GFRA3, TP53INP2, ZNF615, PLCXD2, NAT1, MSTO1, ADAT3, MAPRE1, PCDHGA6, LAMB4, KCNK13, B3GALT4, TMCC3, ELL3, IRF4, SCARA3, FGFR3, ADRA1A, SDSL, FAAP24, C1QL1, SLC25A20, MTRES1, FAM162B,
FDXACB1, TGFBI, TMEM81, CFAP144, CACNA1E, DENND3, TMEM163, HJV, IL1A, PRX, FAABTP, RARB, P2RY11, ZNF263, DUSP10, CALB2, OR3A2, ATP7A, MYRF, FOXL2NB, MPP3, ITIH4, ALPK1, NAIF1, ATP8B3,
SLC17A6, NCCRP1, PAPPA2, ZFHX3, UNC5B, CCDC62, SCN9A, IL17RD, RAB40B, HSPA2, ALKBH6, PCDH11X, GABRR2, POTEF, NFIC, H4C12, ACTA1, CCDC181, RPS9, SLC36A2, MOK, GPAT2, ADAM23, PRDM1, FLRT1,
SCN2A, ZNF536, FAM151A, CRTAC1, COX6A1, NKD1, VCF1, COL9A2, DMGDH, HLA-DMB, TTLL13, C12orf42, FGF12, MPDU1, DLL1, RNF222, PFKFB2, TMEM145, POU2F3, DRAP1, HSD17B3, JADE1, TTC21A, DYRK1B, CMTM1,
PMP2, C19orf85, ACMSD, PDP1, MAST3, KISS1R, TMSB15B, SPIN2B, ABI3BP, USP19, CD247, TAF1B, HEATR4, LGALS9, SMTNL2, SARAF, TXNDC8, PRPH2, KLK10, CCDC110, FANCD2OS, TGFB2, MC1R, BRINP2, LRP2,
TRPV1, H1-10, SERF1A, WDR88, SMIM10L2B, AHNAK2, OR14A2, CTF1, CCDC122, NFKB2, ZNF736, EGFL8, FBXL3, CD86, PGAM5, EGR1, BBS12, ZNF233, TMEM231, U2AF1L4, DEFB131B, QPCT, RPS6KL1, NRSN2, GSG1L,
ESPNL, OMG, PCDHB3, KCNJ3, SLC5A2, RIPK4, PRR22, MDFIC2, CACNB3, AGAP5, E2F2, SV2B, DHRS9, EEF1G, FCGR2A, MEMO1, HBD, ZFYVE19, VSTM2A, KCTD11, GMEB2, RNF112, IAPP, LAMA4, SLC22A1,
PDGFRA, FIGNL1, AGFG2, PRNP, RBM48, PON1, TMEM167B, ATP6V0B, FAM227B, CCDC106, TXK, CCDC38, SLITRK3, HSBP1L1, LGALS7B, PRR19, IFIT2, CASS4, TP53I3
